# BRD-K24599650

Organism: Homo sapiens
Source: Harmonizome dataset LINCS L1000 CMAP Chemical Perturbation Consensus Signatures
Set type: small molecule perturbation
Association: gene-small molecule associations by differential expression of gene following small molecule perturbation
Measurement: gene expression by L1000 assay

Increased expression (226):
MPG, EN2, RUSF1, HFE, STAMBP, GNG10, WSB1, MAGOHB, NELFB, CTSC, FPGT, HEMK1, OGFOD3, HEMK2, RHBG, ARSJ, ZNF226, GNG13, APEX2, ACTR1B, TMEM223, TRMT13, MRPS15, TMEM106B, PPP4C,
POLR2H, GRM4, DNAJC24, ARL6IP4, DMBT1, POGLUT2, MRPL9, ECI1, TRAPPC3, TIA1, OXLD1, WSCD2, CST8, PARL, INPP5B, SLC25A11, COX11, CSN3, ANXA7, MRPL12, TSPAN9, MACROD1, FPGS, ZWINT, LINC00652,
NPY6RP, ZFP30, TSPAN5, CDK10, RNF170, USE1, SLC25A30, HAUS4, FADD, ADGRE2, BCL7C, DTYMK, MAPK8IP3, IGF2BP3, TM4SF20, LPAR1, F2R, FAM149B1, CCDC90B, FOXI1, FZD1, LIMA1, TTC31, CD34, ABHD17A,
PDE1A, BABAM1, CTDSP1, ZNF702P, GABRA6, IFT46, COQ9, TCEAL1, RHOC, ZP2, MAB21L1, GABRA1, GCFC2, TRADD, FAM3A, NME6, TNS2, RAB31, ICAM2, ATF1, MRPL20, FAM86C1P, ING4, NUP54, PRKAG1,
NUP43, NDUFA9, SLC25A12, TWIST1, PRPS2, F2RL2, CGA, BOLA1, NRN1, TIMM9, MR1, ZNF785, ETV1, CPS1, VPS72, FASTK, P3H4, FHOD1, NSL1, CXCL2, ACTL6A, LIMS3, PCDHGA10, TMEM106C, IGFBP7,
CLDN5, KCNJ9, NDUFB5, NHLRC2, SRD5A3, RORC, ARPC1B, OSGEPL1, ABCA3, NXT1, CFH, MKS1, PSD3, TWF2, SCAND1, TIPRL, KRIT1, RALGDS, LRCH3, BCKDHA, AKIP1, TNFRSF8, GNG11, GABRD, CYBC1,
NABP2, CBX3, CEP70, KCNJ3, NNMT, TEX13B, IFNAR1, TMX1, CA11, CHKB, SIX2, MRPL2, GRM6, TMEM63A, GEMIN6, CDC7, VAMP4, SNUPN, UBE2I, SLC25A24, TMC6, NFIB, HPSE2, ATRAID, FBXL15,
KRABD4, CD248, EIF2B5, EMC6, AZF1, PLA2G4A, PSD4, OR1G1, OPRPN, PSG1, CIAO2B, DCHS2, NEUROD4, EGFL7, CBX8, LSM6, TFAP4, TMBIM4, PPCS, GINS1, DPYD, HPF1, PEF1, ZMYM1, NUCKS1,
LYRM4, WDR13, GRM1, MRPL52, C1orf54, ECT2, KDM5D, C17orf75, COL1A1, NIPSNAP3B, METTL8, CIRBP, YIPF2, TRMU, DPH5, SPATA20, PRKG1, BAALC, GIN1, EVA1B, CENPX, GALNT7, ARHGAP21, CXCR4, THG1L,
NFU1

Decreased expression (193):
IQGAP1 AARS1 ZNF106 SLC7A1 CNOT1 PROSER1 PRDX6 HECA TOP1 TRIP12 UBAP2 TADA2A ZFAND5 CPAP HLA-E ATP5F1B RPGR SORBS1 KLHL21 RAPGEF2 RRP1B RASGRP3 IK ADAR KLHL18
ST3GAL6 SEC31A HLA-B AGO2 CDC37L1 SLC35D1 ZC3H13 CAMSAP1 TULP4 RNF38 KDM2A RNF6 FOXO1 ZBTB39 CRY2 USP6NL LCP1 OSBP YBX1 CHD7 EFNA1 HSP90AB1 STX3 PSME4 HEXIM1
KCNAB2 PABPC3 ORC1 CES1 GCC1 ACLY ZNF365 MTM1 SLC9A6 STK24 SRP14 TAP1 BAHD1 UPF2 GFPT1 RPL21 PITRM1 CCNA1 XRCC6 TRIM26 SLC6A16 PAIP2B AHCTF1 RRAGA GARS1
TRAPPC10 EIF4EBP2 SCTR KANK1 MYL7 CPA3 USP9X ARFGEF1 PPP1R1A ZBTB5 ATP2A2 PRKAR2A GRN AQR CDH1 R3HDM1 ZNF165 DDX24 ANKHD1 UBE2Q1 HSD17B4 TKTL1 MAPRE1 VCP DNAJA1
BACH2 NPIPA1 ZFC3H1 RNF10 HLA-DQA1 FOCAD ADIPOR2 CTRL EPRS1 KDM6A FCER1G FAM168B TRPM4 FOXJ2 AP3B1 SBNO1 ZDHHC7 CDKN1A CLDN10 IFI30 HIVEP1 ATAD2 HLA-F COBLL1 PNOC
YTHDC1 RXRA GSPT1 GJC1 QRICH1 SRPRA PLP1 PGD FHOD3 CDK5R2 ELANE ATF7IP2 SPTBN5 PKD1P1 UNC119B ARID3A YY1AP1 TCP1 HMGB1 AFF1 KCNB1 SNRK MAD2L1BP MCM10 RFC1
LIMS2 LAMP1 GPR107 SLC15A3 KLKB1 SPAG1 YWHAZ GPATCH8 DTX4 WDR26 TPR CDK7 ACAA1 HDC EEIG1 NT5DC3 MYH6 CTSZ GALNT3 CD74 SEC63 CANX BRPF1 PDIA6 GMEB1
JAG1 DHX57 GM2A ING1 AGTPBP1 HEBP2 CEACAM1 ZBED4 PPP2R2A USP25 CS SLC1A1 PRTN3 PBRM1 ZNF215 PDCD4 FAU LRRC59
